Set: AE-22-QI24_0.1uM
Species: Homo sapiens
Database: Harmonizome dataset NIBR DRUG-seq U2OS MoA Box Gene Expression Profiles
Description: Dose=0.1uM, Mozavaptan, Vasopressin (AVP) V2 Antagonists targeting AVPR2 (Novartis, 119369)
Link: https://pubchem.ncbi.nlm.nih.gov/compound/119369
Set type: drug perturbation
Association: gene-drug perturbation associations by differential expression of gene following drug perturbation
Measurement: gene expression by RNA-seq

Increased expression (2):
LSM7, MDK

Decreased expression (2):
GADD45B, JDP2
